CPC018 MCF7 6H-cct 018159-10.0
Homo sapiens, Enrichr library LINCS L1000 Chem Pert

Set type: genes differentially expressed after treatment with a drug or compound
Resource: https://clue.io/

Up-regulated or higher (75):
- AAK1 (AP2 associated kinase 1)
- ADCY2 (adenylate cyclase 2)
- ALDH18A1 (aldehyde dehydrogenase 18 family member A1)
- ANKRD10 (ankyrin repeat domain 10)
- ANXA2P2 (annexin A2 pseudogene 2)
- AP2S1 (adaptor related protein complex 2 subunit sigma 1)
- ARHGEF16 (Rho guanine nucleotide exchange factor 16)
- ARID4B (AT-rich interaction domain 4B)
- ARL6IP4 (ARF like GTPase 6 interacting protein 4)
- ASRGL1 (asparaginase and isoaspartyl peptidase 1)
- ATP6V1E1 (ATPase H+ transporting V1 subunit E1)
- AURKA (aurora kinase A)
- B9D2 (B9 domain containing 2)
- BSPRY (B-box and SPRY domain containing)
- CCL7 (C-C motif chemokine ligand 7)
- CCR3 (C-C motif chemokine receptor 3)
- CDKN1A (cyclin dependent kinase inhibitor 1A)
- CEACAM7 (CEA cell adhesion molecule 7)
- CENPC (centromere protein C)
- CHIT1 (chitinase 1)
- CHRM3 (cholinergic receptor muscarinic 3)
- CLEC16A (C-type lectin domain containing 16A)
- COL11A2 (collagen type XI alpha 2 chain)
- COLGALT2 (collagen beta(1-O)galactosyltransferase 2)
- COPS7A (COP9 signalosome subunit 7A)
- CYLD (CYLD lysine 63 deubiquitinase)
- DICER1 (dicer 1, ribonuclease III)
- DNTTIP2 (deoxynucleotidyltransferase terminal interacting protein 2)
- EIF4B (eukaryotic translation initiation factor 4B)
- EPOR (erythropoietin receptor)
- ESR1 (estrogen receptor 1)
- FNBP1 (formin binding protein 1)
- FOSL2 (FOS like 2, AP-1 transcription factor subunit)
- GRID2 (glutamate ionotropic receptor delta type subunit 2)
- H1-6 (H1.6 linker histone, cluster member)
- HADH (hydroxyacyl-CoA dehydrogenase)
- HLA-DOA (major histocompatibility complex, class II, DO alpha)
- HSP90B1 (heat shock protein 90 beta family member 1)
- HSPH1 (heat shock protein family H (Hsp110) member 1)
- IFNGR1 (interferon gamma receptor 1)
- IGHM (immunoglobulin heavy constant mu)
- KCND3 (potassium voltage-gated channel subfamily D member 3)
- KCNJ12 (potassium inwardly rectifying channel subfamily J member 12)
- KLHL21 (kelch like family member 21)
- LOC100170939
- LOXL1 (lysyl oxidase like 1)
- MAPKBP1 (mitogen-activated protein kinase binding protein 1)
- MELK (maternal embryonic leucine zipper kinase)
- METTL4 (methyltransferase 4, N6-adenosine)
- MPC2 (mitochondrial pyruvate carrier 2)
- NOC2L (NOC2 like nucleolar associated transcriptional repressor)
- NPEPL1 (aminopeptidase like 1)
- NREP (neuronal regeneration related protein)
- PAH (phenylalanine hydroxylase)
- PIP4K2C (phosphatidylinositol-5-phosphate 4-kinase type 2 gamma)
- PKLR (pyruvate kinase L/R)
- PKP3 (plakophilin 3)
- PPFIBP1 (PPFIB scaffold protein 1)
- PPIA (peptidylprolyl isomerase A)
- PTK2B (protein tyrosine kinase 2 beta)
- REEP4 (receptor accessory protein 4)
- RFC5 (replication factor C subunit 5)
- RPA1 (replication protein A1)
- RPAP1 (RNA polymerase II associated protein 1)
- RREB1 (ras responsive element binding protein 1)
- SLC27A3 (solute carrier family 27 member 3)
- STIMATE (STIM activating enhancer)
- STX1A (syntaxin 1A)
- TBPL1 (TATA-box binding protein like 1)
- UBE2L6 (ubiquitin conjugating enzyme E2 L6)
- UBR7 (ubiquitin protein ligase E3 component n-recognin 7)
- USP6NL (USP6 N-terminal like)
- ZNF287 (zinc finger protein 287)
- ZNF586 (zinc finger protein 586)
- ZWINT (ZW10 interacting kinetochore protein)

Down-regulated or lower (74):
- ADGRE5 (adhesion G protein-coupled receptor E5)
- ADRB3 (adrenoceptor beta 3)
- AMDHD2 (amidohydrolase domain containing 2)
- ANK1 (ankyrin 1)
- AOX1 (aldehyde oxidase 1)
- AP1S1 (adaptor related protein complex 1 subunit sigma 1)
- AP1S2 (adaptor related protein complex 1 subunit sigma 2)
- APAF1 (apoptotic peptidase activating factor 1)
- APOBR (apolipoprotein B receptor)
- ARHGAP28 (Rho GTPase activating protein 28)
- ARID3B (AT-rich interaction domain 3B)
- ASAP3 (ArfGAP with SH3 domain, ankyrin repeat and PH domain 3)
- ATP5MJ (ATP synthase membrane subunit j)
- BMP15 (bone morphogenetic protein 15)
- BMP3 (bone morphogenetic protein 3)
- BTBD7 (BTB domain containing 7)
- CACNB2 (calcium voltage-gated channel auxiliary subunit beta 2)
- CBFA2T2 (CBFA2/RUNX1 partner transcriptional co-repressor 2)
- CDC14B (cell division cycle 14B)
- CEP85 (centrosomal protein 85)
- CGREF1 (cell growth regulator with EF-hand domain 1)
- CNOT6 (CCR4-NOT transcription complex subunit 6)
- COIL (coilin)
- COPS7B (COP9 signalosome subunit 7B)
- COPS8 (COP9 signalosome subunit 8)
- CPLANE1 (ciliogenesis and planar polarity effector complex subunit 1)
- CPNE6 (copine 6)
- CSN2 (casein beta)
- DENR (density regulated re-initiation and release factor)
- DHRS2 (dehydrogenase/reductase 2)
- DLEC1 (DLEC1 cilia and flagella associated protein)
- DNAJC4 (DnaJ heat shock protein family (Hsp40) member C4)
- DPYD (dihydropyrimidine dehydrogenase)
- DR1 (down-regulator of transcription 1)
- DSCR4 (Down syndrome critical region 4)
- EAF2 (ELL associated factor 2)
- ERAP1 (endoplasmic reticulum aminopeptidase 1)
- EXTL1 (exostosin like glycosyltransferase 1)
- FAM149B1 (family with sequence similarity 149 member B1)
- FAM53B (family with sequence similarity 53 member B)
- FKBP4 (FKBP prolyl isomerase 4)
- FXYD5 (FXYD domain containing ion transport regulator 5)
- GAPVD1 (GTPase activating protein and VPS9 domains 1)
- GATA3 (GATA binding protein 3)
- GFPT2 (glutamine--fructose-6-phosphate transaminase 2)
- GTF2E2 (general transcription factor IIE subunit 2)
- HCN2 (hyperpolarization activated cyclic nucleotide gated potassium and sodium channel 2)
- ICAM3 (intercellular adhesion molecule 3)
- IFNA14 (interferon alpha 14)
- IFT122 (intraflagellar transport 122)
- IFT74 (intraflagellar transport 74)
- IL1R1 (interleukin 1 receptor type 1)
- ITFG2 (integrin alpha FG-GAP repeat containing 2)
- KCNA10 (potassium voltage-gated channel subfamily A member 10)
- KCNA2 (potassium voltage-gated channel subfamily A member 2)
- KIAA0509
- LIPA (lipase A, lysosomal acid type)
- MFSD1 (major facilitator superfamily domain containing 1)
- NAXD (NAD(P)HX dehydratase)
- NMT1 (N-myristoyltransferase 1)
- NOTCH1 (notch receptor 1)
- NPM1 (nucleophosmin 1)
- NPM3 (nucleophosmin/nucleoplasmin 3)
- NR3C1 (nuclear receptor subfamily 3 group C member 1)
- NRF1 (nuclear respiratory factor 1)
- NTRK2 (neurotrophic receptor tyrosine kinase 2)
- P2RY2 (purinergic receptor P2Y2)
- RRP1B (ribosomal RNA processing 1B)
- SMNDC1 (survival motor neuron domain containing 1)
- TAPBPL (TAP binding protein like)
- UBE3C (ubiquitin protein ligase E3C)
- XPO7 (exportin 7)
- ZNF821 (zinc finger protein 821)
- ZNF862 (zinc finger protein 862)
